Gene list: thiocolchicoside-2875
Species: Homo sapiens
Database: Harmonizome dataset CMAP Signatures of Differentially Expressed Genes for Small Molecules
Set type: small molecule perturbation
Association: gene-small molecule associations by differential expression of gene following small molecule perturbation
Measurement: gene expression by microarray

Increased expression (100):
- ABCD1 (ATP binding cassette subfamily D member 1)
- ADAM2 (ADAM metallopeptidase domain 2)
- ADGRA2 (adhesion G protein-coupled receptor A2)
- AGFG1 (ArfGAP with FG repeats 1)
- ARC (activity regulated cytoskeleton associated protein)
- ARID4B (AT-rich interaction domain 4B)
- ATN1 (atrophin 1)
- ATP2B2 (ATPase plasma membrane Ca2+ transporting 2)
- BAZ2B (bromodomain adjacent to zinc finger domain 2B)
- C3orf18 (chromosome 3 open reading frame 18)
- CACNA1G (calcium voltage-gated channel subunit alpha1 G)
- CALML5 (calmodulin like 5)
- CBL (Cbl proto-oncogene)
- CD244 (CD244 molecule)
- CDC42BPA (CDC42 binding protein kinase alpha)
- CDK19 (cyclin dependent kinase 19)
- CFAP45 (cilia and flagella associated protein 45)
- CHRNB2 (cholinergic receptor nicotinic beta 2 subunit)
- CIDEB (cell death inducing DFFA like effector b)
- CNTNAP2 (contactin associated protein 2)
- COMT (catechol-O-methyltransferase)
- CYLD (CYLD lysine 63 deubiquitinase)
- CYP1A1 (cytochrome P450 family 1 subfamily A member 1)
- CYP1B1 (cytochrome P450 family 1 subfamily B member 1)
- DLX2 (distal-less homeobox 2)
- DMBT1 (deleted in malignant brain tumors 1)
- DYNC1LI2 (dynein cytoplasmic 1 light intermediate chain 2)
- EGFL7 (EGF like domain multiple 7)
- EPM2A (EPM2A glucan phosphatase, laforin)
- EXOSC1 (exosome component 1)
- FKRP (fukutin related protein)
- FOXG1 (forkhead box G1)
- GP1BB (glycoprotein Ib platelet subunit beta)
- GPER1 (G protein-coupled estrogen receptor 1)
- HOXA6 (homeobox A6)
- HOXA9 (homeobox A9)
- HR (HR lysine demethylase and nuclear receptor corepressor)
- HSPG2 (heparan sulfate proteoglycan 2)
- IFI6 (interferon alpha inducible protein 6)
- IL1RN (interleukin 1 receptor antagonist)
- IQSEC2 (IQ motif and Sec7 domain ArfGEF 2)
- IRS2 (insulin receptor substrate 2)
- JAG1 (jagged canonical Notch ligand 1)
- KANK1 (KN motif and ankyrin repeat domains 1)
- KCNA6 (potassium voltage-gated channel subfamily A member 6)
- KCTD17 (potassium channel tetramerization domain containing 17)
- KMT2A (lysine methyltransferase 2A)
- MAFF (MAF bZIP transcription factor F)
- MCF2L (MCF.2 cell line derived transforming sequence like)
- MMP25 (matrix metallopeptidase 25)
- MUC5B (mucin 5B, oligomeric mucus/gel-forming)
- MX1 (MX dynamin like GTPase 1)
- MYO9B (myosin IXB)
- N4BP2L2-IT2 (N4BPL2 intronic transcript 2)
- NFATC1 (nuclear factor of activated T cells 1)
- NPY4R (neuropeptide Y receptor Y4)
- NR4A1 (nuclear receptor subfamily 4 group A member 1)
- OCM2 (oncomodulin 2)
- OSBPL10 (oxysterol binding protein like 10)
- OXCT2 (3-oxoacid CoA-transferase 2)
- PCNX1 (pecanex 1)
- PCNX2 (pecanex 2)
- PER1 (period circadian regulator 1)
- PHOX2A (paired like homeobox 2A)
- PIP5K1A (phosphatidylinositol-4-phosphate 5-kinase type 1 alpha)
- PLAC4 (placenta associated 4)
- PLAGL1 (PLAG1 like zinc finger 1)
- PLK3 (polo like kinase 3)
- PLLP (plasmolipin)
- PML (PML nuclear body scaffold)
- PON3 (paraoxonase 3)
- RAB3IL1 (RAB3A interacting protein like 1)
- RABEP2 (rabaptin, RAB GTPase binding effector protein 2)
- RGL1 (ral guanine nucleotide dissociation stimulator like 1)
- RGS2 (regulator of G protein signaling 2)
- RIF1 (replication timing regulatory factor 1)
- RND1 (Rho family GTPase 1)
- SDC2 (syndecan 2)
- SH2D2A (SH2 domain containing 2A)
- SLC47A1 (solute carrier family 47 member 1)
- SMG5 (SMG5 nonsense mediated mRNA decay factor)
- SPDEF (SAM pointed domain containing ETS transcription factor)
- SPOCK2 (SPARC (osteonectin), cwcv and kazal like domains proteoglycan 2)
- SPTB (spectrin beta, erythrocytic)
- SSPN (sarcospan)
- TAOK2 (TAO kinase 2)
- TBC1D2 (TBC1 domain family member 2)
- TGFB2 (transforming growth factor beta 2)
- THRB (thyroid hormone receptor beta)
- TIMP3 (TIMP metallopeptidase inhibitor 3)
- TPSG1 (tryptase gamma 1)
- TSPAN9 (tetraspanin 9)
- TTLL5 (tubulin tyrosine ligase like 5)
- WDTC1 (WD and tetratricopeptide repeats 1)
- XRCC4 (X-ray repair cross complementing 4)
- ZBTB17 (zinc finger and BTB domain containing 17)
- ZNF286A (zinc finger protein 286A)
- ZNF446 (zinc finger protein 446)
- ZNF528 (zinc finger protein 528)
- ZZEF1 (zinc finger ZZ-type and EF-hand domain containing 1)

Decreased expression (99):
ACTG2, AGMAT, ARHGEF1, ARSB, BCAS1, BGLAP, BRAF, BTF3P12, C3, CAMK4, CCDC121, CDK3, CEP85, CHM, CHML, CTNNBIP1, DAPP1, DGAT1, DMTN, DNAJC3, DNALI1, DYSF, EFNA3, EIF2S3, ERN1,
ETAA1, F3, FLCN, FLT4, FZD4, GNA13, GPRIN2, GSTM1, GUSBP3, HLA-J, HSD17B11, IGFBP6, IRF2BP1, KCNS3, LIN7B, LMBR1L, LY6D, LYL1, LYPD3, MAFB, MBTD1, MED18, METTL16, MINDY3, MUL1,
NLRX1, PARD6B, PARG, PDE12, PDK1, PIGN, PLA2G15, PLA2G3, PLPPR1, PNPLA6, POLR3D, PRR4, PRRG2, RAB30, RCBTB2, RECQL4, RHPN1-AS1, RNASEL, RNF19A, RNF2, RWDD3, SCAI, SERPINF1, SGTA, SLC16A10,
SLC35F6, SNAPC2, SOX3, TAF13, TNFSF9, TNS2, TRIM5, TTC33, TTLL1, TUT1, TYRP1, USP6NL, WDR76, XRCC2, YY2, ZC3H3, ZDHHC14, ZFAND3, ZFHX2, ZNF16, ZNF329, ZNF365, ZNF442, ZNF551
